Gene list: chlortetracycline-6761
Species: Homo sapiens
Database: Harmonizome dataset CMAP Signatures of Differentially Expressed Genes for Small Molecules
Set type: small molecule perturbation
Association: gene-small molecule associations by differential expression of gene following small molecule perturbation
Measurement: gene expression by microarray

Increased expression (99):
ADAM22, ANKRD12, ANKRD6, APLP2, ASIC2, ASPHD1, ATP6V1G2, AURKA, B9D1, BMP8B, BNC1, BTG2, CACNG4, CDC42, CDKN1C, CNOT9, CORO7, DDO, DHRS7, EEF1D, EEF1E1, EIF5B, ELOVL5, ERAP1, FBXO11,
FCGR2B, FLOT1, FOXG1, GPATCH4, GRSF1, GSTT4, GUK1, H2AC18, H2BC14, HIC2, HSP90B1, IER3IP1, IFFO1, IL1A, ING4, ITGA4, KCNAB1, KDELR3, KRAS, LAG3, LATS1, LEF1, LGALS8, LGALS9, LYRM9,
MAK, MARCKS, MEF2D, MRPL52, NOP14-AS1, NOP16, NPEPPS, NUCKS1, P2RY1, PAOX, PDCD2, PEX7, PGK1, PLPPR4, PMCH, PMS2P3, POU6F1, PRRC2C, RAG1, RETREG1, RGS10, RHEB, RHO, RPAIN, RPL14,
RPL38, RPLP2, RPS11, S100A13, SLC12A4, SLC12A5, SLC16A3, SLC25A21, SLC3A1, SMAD4, SP100, TFEB, TFG, THAP9, TM6SF1, TMEM231, TPM1, TTLL3, VDAC3, WAPL, YIPF4, ZC3H7B, ZNF516, ZNF528

Decreased expression (97):
- AFAP1 (actin filament associated protein 1)
- ALG12 (ALG12 alpha-1,6-mannosyltransferase)
- ANAPC2 (anaphase promoting complex subunit 2)
- ANKFY1 (ankyrin repeat and FYVE domain containing 1)
- ANP32A-IT1 (ANP32A intronic transcript 1)
- APLP1 (amyloid beta precursor like protein 1)
- APOBEC3C (apolipoprotein B mRNA editing enzyme catalytic subunit 3C)
- ARHGDIB (Rho GDP dissociation inhibitor beta)
- B3GNT2 (UDP-GlcNAc:betaGal beta-1,3-N-acetylglucosaminyltransferase 2)
- BEX4 (brain expressed X-linked 4)
- BFSP1 (beaded filament structural protein 1)
- CAMKMT (calmodulin-lysine N-methyltransferase)
- CASS4 (Cas scaffold protein family member 4)
- CBX4 (chromobox 4)
- CCDC85C (coiled-coil domain containing 85C)
- CDC37L1 (cell division cycle 37 like 1, HSP90 cochaperone)
- CDK6 (cyclin dependent kinase 6)
- CDKL3 (cyclin dependent kinase like 3)
- CDON (cell adhesion associated, oncogene regulated)
- CENPT (centromere protein T)
- CHM (CHM Rab escort protein)
- CIDEC (cell death inducing DFFA like effector c)
- CORO1A (coronin 1A)
- CPLANE1 (ciliogenesis and planar polarity effector complex subunit 1)
- CRABP2 (cellular retinoic acid binding protein 2)
- CREB5 (cAMP responsive element binding protein 5)
- CWF19L1 (CWF19 like cell cycle control factor 1)
- ERN2 (endoplasmic reticulum to nucleus signaling 2)
- EXOC5 (exocyst complex component 5)
- FAM53B (family with sequence similarity 53 member B)
- FBXL15 (F-box and leucine rich repeat protein 15)
- FBXW7 (F-box and WD repeat domain containing 7)
- FLT4 (fms related receptor tyrosine kinase 4)
- FRS2 (fibroblast growth factor receptor substrate 2)
- FUZ (fuzzy planar cell polarity protein)
- GNA13 (G protein subunit alpha 13)
- GTF3C5 (general transcription factor IIIC subunit 5)
- H1-0 (H1.0 linker histone)
- HDAC7 (histone deacetylase 7)
- HELZ (helicase with zinc finger)
- HP1BP3 (heterochromatin protein 1 binding protein 3)
- IL36RN (interleukin 36 receptor antagonist)
- INF2 (inverted formin 2)
- INPPL1 (inositol polyphosphate phosphatase like 1)
- IPO8 (importin 8)
- IRF2BP1 (interferon regulatory factor 2 binding protein 1)
- KLF3 (KLF transcription factor 3)
- KLHL36 (kelch like family member 36)
- LIG4 (DNA ligase 4)
- LRRC37A4P (leucine rich repeat containing 37 member A4, pseudogene)
- LSM7 (LSM7 homolog, U6 small nuclear RNA and mRNA degradation associated)
- LY6D (lymphocyte antigen 6 family member D)
- MAP3K2 (mitogen-activated protein kinase kinase kinase 2)
- MBL1P (mannose binding lectin 1, pseudogene)
- MFSD6 (major facilitator superfamily domain containing 6)
- MPDU1 (mannose-P-dolichol utilization defect 1)
- MYL9 (myosin light chain 9)
- NABP1 (nucleic acid binding protein 1)
- NBEAL2 (neurobeachin like 2)
- NUP62CL (nucleoporin 62 C-terminal like)
- OBSCN (obscurin, cytoskeletal calmodulin and titin-interacting RhoGEF)
- OR2F1 (olfactory receptor family 2 subfamily F member 1)
- PCSK7 (proprotein convertase subtilisin/kexin type 7)
- PGCKA1 (PDCD10 and GCKIII kinases associated 1)
- PKM (pyruvate kinase M1/2)
- PLD3 (phospholipase D family member 3)
- POLM (DNA polymerase mu)
- PRR7 (proline rich 7, synaptic)
- PTPN18 (protein tyrosine phosphatase non-receptor type 18)
- PTPRS (protein tyrosine phosphatase receptor type S)
- PWAR5 (Prader Willi/Angelman region RNA 5)
- R3HCC1L (R3H domain and coiled-coil containing 1 like)
- RAC3 (Rac family small GTPase 3)
- RAPGEFL1 (Rap guanine nucleotide exchange factor like 1)
- RNF146 (ring finger protein 146)
- RPGRIP1L (RPGRIP1 like)
- SENP2 (SUMO specific peptidase 2)
- SLC25A10 (solute carrier family 25 member 10)
- SMARCD3 (SWI/SNF related BAF chromatin remodeling complex subunit D3)
- SMPDL3B (sphingomyelin phosphodiesterase acid like 3B)
- SPATA1 (spermatogenesis associated 1)
- SSBP3 (single stranded DNA binding protein 3)
- TAF12 (TATA-box binding protein associated factor 12)
- TAF15 (TATA-box binding protein associated factor 15)
- TFAP4 (transcription factor AP-4)
- TINAGL1 (tubulointerstitial nephritis antigen like 1)
- TLN1 (talin 1)
- TMEM156 (transmembrane protein 156)
- UTRN (utrophin)
- VPS35L (VPS35 endosomal protein sorting factor like)
- XRCC3 (X-ray repair cross complementing 3)
- YY2 (YY2 transcription factor)
- ZFHX3 (zinc finger homeobox 3)
- ZNF276 (zinc finger protein 276)
- ZNF358 (zinc finger protein 358)
- ZNF778 (zinc finger protein 778)
- ZXDB (zinc finger X-linked duplicated B)
